# CPC012 PC3 24H-k784-3187-10.0

Organism: Homo sapiens
Source: Enrichr library LINCS L1000 Chem Pert
Set type: genes differentially expressed after treatment with a drug or compound
Resource: https://clue.io/

Up-regulated or higher (60):
- CCHCR1 (coiled-coil alpha-helical rod protein 1)
- BBS4 (Bardet-Biedl syndrome 4)
- ADH5 (alcohol dehydrogenase 5 (class III), chi polypeptide)
- PTK2B (protein tyrosine kinase 2 beta)
- ASMTL (acetylserotonin O-methyltransferase like)
- P4HA2 (prolyl 4-hydroxylase subunit alpha 2)
- GABRR2 (gamma-aminobutyric acid type A receptor subunit rho2)
- ABCB6 (ATP binding cassette subfamily B member 6 (LAN blood group))
- HEBP1 (heme binding protein 1)
- ILK (integrin linked kinase)
- F3 (coagulation factor III, tissue factor)
- DNAI2 (dynein axonemal intermediate chain 2)
- CREB1 (cAMP responsive element binding protein 1)
- TAF1A (TATA-box binding protein associated factor, RNA polymerase I subunit A)
- LONP2 (lon peptidase 2, peroxisomal)
- CRBN (cereblon)
- TAFAZZIN (tafazzin, phospholipid-lysophospholipid transacylase)
- CLN3 (CLN3 lysosomal/endosomal transmembrane protein, battenin)
- AAGAB (alpha and gamma adaptin binding protein)
- CDC40 (cell division cycle 40)
- ALDOB (aldolase, fructose-bisphosphate B)
- MSX1 (msh homeobox 1)
- ODR4 (odr-4 GPCR localization factor homolog)
- TMEM258 (transmembrane protein 258)
- TP53 (tumor protein p53)
- DDX18 (DEAD-box helicase 18)
- KRT12 (keratin 12)
- PROS1 (protein S)
- CDHR1 (cadherin related family member 1)
- ASRGL1 (asparaginase and isoaspartyl peptidase 1)
- CASKIN2 (CASK interacting protein 2)
- CAPZA2 (capping actin protein of muscle Z-line subunit alpha 2)
- ERLIN1 (ER lipid raft associated 1)
- LOXL2 (lysyl oxidase like 2)
- GAPDH (glyceraldehyde-3-phosphate dehydrogenase)
- MARCKS (myristoylated alanine rich protein kinase C substrate)
- CD93 (CD93 molecule)
- AASS (aminoadipate-semialdehyde synthase)
- WASHC3 (WASH complex subunit 3)
- RAD50 (RAD50 double strand break repair protein)
- EI24 (EI24 autophagy associated transmembrane protein)
- NOSIP (nitric oxide synthase interacting protein)
- MAGEB2 (MAGE family member B2)
- UBAP2L (ubiquitin associated protein 2 like)
- AKT1 (AKT serine/threonine kinase 1)
- APOE (apolipoprotein E)
- ABCA1 (ATP binding cassette subfamily A member 1)
- SYNGR3 (synaptogyrin 3)
- CCND2 (cyclin D2)
- ELAVL1 (ELAV like RNA binding protein 1)
- ABI2 (abl interactor 2)
- LIMCH1 (LIM and calponin homology domains 1)
- BNC2 (basonuclin zinc finger protein 2)
- MLEC (malectin)
- CDKN2D (cyclin dependent kinase inhibitor 2D)
- AHNAK (AHNAK nucleoprotein)
- SMC1A (structural maintenance of chromosomes 1A)
- LOC220594
- C5 (complement C5)
- ARHGDIA (Rho GDP dissociation inhibitor alpha)

Down-regulated or lower (31):
- ACSBG1 (acyl-CoA synthetase bubblegum family member 1)
- ALG6 (ALG6 alpha-1,3-glucosyltransferase)
- ANK1 (ankyrin 1)
- ANO10 (anoctamin 10)
- AP2B1 (adaptor related protein complex 2 subunit beta 1)
- ATF1 (activating transcription factor 1)
- ATP5MG (ATP synthase membrane subunit g)
- BCAR3 (BCAR3 adaptor protein, NSP family member)
- CAPN3 (calpain 3)
- CAPZB (capping actin protein of muscle Z-line subunit beta)
- CDC14B (cell division cycle 14B)
- DLEC1 (DLEC1 cilia and flagella associated protein)
- EPRS1 (glutamyl-prolyl-tRNA synthetase 1)
- FOXG1 (forkhead box G1)
- GPR161 (G protein-coupled receptor 161)
- HNRNPH3 (heterogeneous nuclear ribonucleoprotein H3)
- HNRNPL (heterogeneous nuclear ribonucleoprotein L)
- IFT81 (intraflagellar transport 81)
- ITPR1 (inositol 1,4,5-trisphosphate receptor type 1)
- KIFBP (kinesin family binding protein)
- LPCAT4 (lysophosphatidylcholine acyltransferase 4)
- LSR (lipolysis stimulated lipoprotein receptor)
- MRM2 (mitochondrial rRNA methyltransferase 2)
- MYL9 (myosin light chain 9)
- NRXN2 (neurexin 2)
- RBCK1 (RANBP2-type and C3HC4-type zinc finger containing 1)
- STAT5B (signal transducer and activator of transcription 5B)
- SUGCT (succinyl-CoA:glutarate-CoA transferase)
- TRAPPC10 (trafficking protein particle complex subunit 10)
- TRAPPC6A (trafficking protein particle complex subunit 6A)
- ZWILCH (zwilch kinetochore protein)
